Organism: Homo sapiens
Source: Harmonizome dataset Tahoe Therapeutics Tahoe 100M Perturbation Atlas
Set type: drug perturbation
Association: gene-drug perturbation associations by differential expression of gene following drug perturbation
Measurement: gene expression by RNA-seq

Increased expression (100):
KCNMA1 DST CREB5 HDAC9 AUTS2 PTMA LRRFIP1 HSPB1 RABGEF1 SORBS2 TMSB10 KLF6 ATP2B4 SPAG9 LMNA TRIO EZR SPTBN1 CSTB GBE1 MYH9 RHOB HSPA5 NDRG1 MEF2A
ANKRD11 ANXA1 TMOD1 GRB10 KLF7 IGFN1 AHNAK MAP4 FBN1 PALM2AKAP2 ATXN1 SPTAN1 DLG1 MAP1B APP ABI1 TNIP1 ABTB2 YWHAQ AKT3 TIAM1 RHOA MSI2 PSD3 UBE2H
DENND5A TMSB4X APBB2 STC1 YWHAZ IQGAP1 MSN P4HA2 MBOAT2 CD109 FMNL2 CLIC4 FLNB CYLD SPIRE1 ABL2 EIF1 HSP90AB1 MXI1 ARL15 ARHGEF2 TIMP3 KDM3A DLGAP4 APAF1
MICAL3 OPTN RALA GARS1 CD55 S100A6 PLEC SDK1 PPP1R15A S100A10 ZMIZ1 OXSR1 PJA2 LDHA ANXA2 LHFPL2 CCNY ESYT2 KALRN RABGAP1L SQSTM1 FAM107B MICAL2 CALM2 PRRC2C

Decreased expression (100):
SPARC, IGFBP3, DCBLD2, SERPINE1, LOX, PODXL, COL8A1, TFPI, KCNQ5, ADAMTS6, POTEF, CDH13, EGFR, SUCNR1, CACNA2D3, RUNX1, EFNA5, DCLK2, MX2, PTPN14, GLIS3, MEIS2, COL5A2, FRMD4A, SIPA1L3,
NAV1, HIVEP3, CD44, TPM1, SMYD3, RSAD2, PBX3, CRIM1, TEAD1, SLC8A1, CDK6, HS3ST3A1, ITGA2, RBMS3, COL5A1, FTH1, MRPS6, ANTXR1, AFF3, STAT1, CCND1, EHBP1, MYADM, EIF2AK2, VIM,
TAPBP, TENM3, TNS3, SP3, DOCK5, TIMP2, COL1A2, IFI16, PPFIBP1, IMMP2L, PRELID2, DGKG, PARP14, CDH2, TENT5A, RIGI, PDE4D, PHLDA1, VOPP1, ZNF217, SLC5A3, IFI44, MBNL2, POLR2A, NRP1,
SPDL1, ASPH, PLSCR1, ASCC3, WWTR1, MBNL1, LDLRAD4, TOX, AKAP9, CUX1, BPTF, LOC112694756, GNB4, AGRN, MYOF, CHD9, SEPTIN11, MBD5, CEP170, MAML2, VEGFC, NHS, BRIP1, NEK7, IFIT2

Gene list: Pitavastatin (Calcium)_A-172
Pitavastatin (Calcium) perturbation in A-172 cell line (Tahoe Therapeutics)
